Organism: Homo sapiens
Source: Enrichr library Sciplex Drug Perturbation Signatures 2025
Set type: genes differentially expressed after treatment with a drug or compound
Resource: https://jaspar.elixir.no/

Up-regulated or higher (500):
UBR3, FBXW11, PNPLA8, CREB3L2, CREBRF, TOM1L2, OSBPL9, ATG5, TOP6BL, JPT1, AHCYL2, SCAP, OLA1, EGLN3, SPATA17, ACSL3, TMTC2, PPP3CA, TPCN1, SLC44A5, ITPR1, UBA52, SSH2, PLEKHA4, FAM184A,
AP1G1, EML6, SND1, ELAPOR2, VPS53, HS2ST1, TK1, CBR4, SLC23A1, LMBR1, TNFRSF10B, GPHN, ADARB1, MGST3, TGFBR3, FAM117A, CDC14A, CMBL, PLIN5, CNNM2, ANKIB1, STK17B, SLC38A10, KDM6A, CAMSAP2,
CLEC16A, MYLIP, GNG7, RPAP2, STRN, PTPRJ, DLG1, FLNA, LYST, BTBD9, SLC31A1, CCDC126, KDM5B, PTPRF, AGPAT4, OSBPL8, CBFA2T2, CA8, GLCE, MACO1, CASTOR2, CDK1, NPL, BICD1, PHF21A,
GMPR, RBSN, TNRC6B, TENM1, FBXW7, LGALS8, STX12, OAT, DMTF1, FKBP5, LAMP2, GOLGB1, NLRP1, TUSC3, PI4KA, EVI5, KRT8, RHPN2, TRAPPC8, RPL28, SNX25, LTBP1, TOR1AIP2, FER, TMEM38A,
LUZP1, MINDY3, ABTB2, JARID2, ITM2C, RNF138, SLC38A9, VAV1, SESN2, CREG1, INTS6, HM13, NRXN3, FBXL20, ANKRD33B, FOXO3, CCSER2, RUNX1, HMMR, RAB3IP, SAMSN1, BBS9, PIGN, NFAT5, CLYBL,
MPP2, ITSN1, KEL, SLC25A23, PLEKHH2, PCMT1, CDK19, NLK, MFSD11, FLNB, ELP4, SIPA1L3, NEK1, H4C8, CELF1, CENPE, SMIM8, EPB41L2, SYNE2, SLC35D4, KSR1, SERINC5, TAX1BP1, TBC1D14, DMD,
PPFIA1, CLTCL1, DGCR2, CCS, CTTNBP2NL, BCLAF3, EXOC6B, UBR5, KIFAP3, CALN1, FN1, STRBP, SH3PXD2B, TNKS2, TMEM120B, RCOR1, RPS9, TMSB10, CYTH1, MAGI3, AAMDC, TEX15, TMEM65, MITF, TIMP1,
PHF14, TES, COL1A1, RERE, AKT3, FAM234A, ASPM, ST6GAL1, CCNYL1, SS18L2, AHCYL1, RHOBTB3, CHORDC1, SLX4IP, APLP2, CEP57L1, NDE1, FAXDC2, HP1BP3, GMDS, SMG6, ZSWIM6, FBXL17, GMCL1, NPC1,
GALNT6, SMAD3, SPIRE1, GOLM2, PRDX1, XRRA1, GALM, SESN1, COPA, CYRIA, CAMTA1, CAPZA2, YPEL1, POLK, TUT4, TBC1D32, TTC3, PGM2L1, TRAPPC9, RPL13A, GTF2IRD1, DCP2, THRB, ANO10, SSH1,
ADGRB3, USP49, MAPK1, TTBK2, GPSM2, PTGES2, NIPA1, SRPK2, EIF4G3, FBXL2, G2E3, PRR11, LAPTM4B, KRT18, TRIM33, GAB2, SLC39A9, TPM3, STIM2, HDHD3, RSRP1, ATP2B1, IL23R, UBAP2, RAB11FIP3,
LPIN1, CAPZB, ZNF627, DMXL2, SPTBN1, MIER1, RELN, ECE1, SLC22A23, BMP2K, ATP1B3, ARID3B, SERPINB9, CPEB3, MAN1A2, KIF3B, LOC112694756, TXNRD1, TYW1B, ARHGAP28, SAMD5, VIM, MPHOSPH8, UBE2D2, MACC1,
IL6ST, CASK, EEF2, MRTFA, TANC2, ATP6V1C1, EPB41L5, SRGAP2C, APLF, WDR25, HABP4, MIB1, CEP85, STK24, RPLP2, SYP, TMEM135, SFTPA2, SLC2A3, RFX2, CFAP161, MAPRE2, GSN, FAM117B, HIP1,
ELL2, KRT19, FANCC, HIBCH, STARD9, ATP2B4, CTSB, RNF168, SEPTIN6, MTM1, PPP1R21, MAPK8, EXTL3, PHTF2, ARHGAP26, APTX, TTLL10, SORCS1, MINDY2, TAOK3, DMXL1, RAD51B, BTG1, TPST1, ACSF2,
IL1R1, FRRS1, PLEKHM3, RACK1, KTN1, SPTAN1, CAVIN1, DIAPH3, ARL8B, SH3KBP1, PIK3C2A, SNX29, NCAPD2, RAPGEF2, CALR, DNAJC1, BACH2, NABP1, TUBA1A, SDCCAG8, HDAC1, TATDN3, SSBP3, RPL15, KLHL29,
RRBP1, CSMD1, CALU, BSG, SYAP1, SRBD1, FADS2, USP6NL, QTMAN, PLB1, FAM168A, TMOD2, MAN1A1, MAP3K7, ATG10, EGFL7, KDM1B, CCDC88A, CNOT10, ATRN, EPB41, DDX60L, SWI5, EFR3A, CAMK1D,
BRIP1, ZNF124, CRADD, DNASE1, TNRC6C, ARFIP1, SOAT1, UPF3B, SBF2, ACBD3, SIL1, PRKN, KMT2E, PPCDC, RPLP0, MACF1, DIPK1A, SYTL3, COX6A1, CCDC57, IQGAP1, PARN, DHTKD1, CLINT1, FTL,
RPL29, ERI1, CLIP2, EXT1, LMO4, SERPINE1, ZMIZ1, PCNX1, CSPP1, CD82, TASP1, ANKS1A, ACYP2, DENND5B, AAK1, ADAMTS6, STAU2, ZKSCAN1, TCF7L2, HLTF, AFF1, HYCC1, DPF3, CFAP299, FYN,
DAPK1, SRGAP2, TANGO2, DHRS2, DOCK9, RTN3, ZBTB43, GNG12, C1D, LNX1, ZNF367, HSPG2, ARID5B, PPM1E, ACER3, SCN9A, WDFY2, RYBP, VCL, DNM3, ALS2, MKNK1, TEAD1, CORO1C, TAF12,
SPAG9, RAB3B, TTC28, ACVR1, PCBP3, PLD3, KIF1B, PIAS1, RAD9A, WDR44, WASL, MAML3, USP9X, PRELID2, NT5DC3, DNM1, CPEB4, SMURF2, COL26A1, R3HDM2, PKM, FRYL, MYO9A, TSPAN5, MBNL1,
AMBRA1, ANXA4, FCHSD2, UBE2O, SPAST, STT3B, OSBPL6, H2AC6, ITPR2, PRKCSH, TNIK, ULK4, SORBS1, UBE2H, CEP128, RABGAP1L, RB1CC1, EZR, SAR1A, H2BC15, ARL15, ARHGEF12, PRPF38B, ZHX3, CYFIP2

Down-regulated or lower (500):
USP32, CREBBP, VPS13B, FAM222B, SMARCC1, SF3A3, ILF3, AHCTF1, E2F3, CYRIB, MYO19, ZRANB3, PCSK6, PHF19, NUP155, SINHCAF, RABL6, GNGT1, PPM1F, FXR1, SETD5, HDGF, AGAP1, NAA25, KANSL1,
MAP4K4, TLN1, MSI2, PRKAR2B, PUM1, EIF3B, TRIM24, PDXDC1, ARHGAP11B, RORA, HMGCS1, ABCC4, BRAF, LIN28B, NF1, CSDE1, LRIF1, GFPT1, PHACTR4, STAT5A, IPO7, UPF2, XRCC5, RPRD2, MTPN,
CARD11, UNC13D, SIK3, WASF2, BCAT1, ATAD5, HEATR1, XPO4, POFUT4, GOLGA2, ATAD2B, PRKCB, NAP1L1, PNPT1, PDS5A, MDN1, SRRM1, AVL9, ANKRD11, RNASE3, STAG2, ANP32B, PPP2R5C, SLC39A11, P2RX1,
ASH1L, PBRM1, GOLGA4, IMMP2L, ADAMTS3, BPTF, MAP3K20, NPM1, LIMD1, ST3GAL3, PPIL2, AGAP3, NAP1L4, WAC, KIF2C, DDX6, TIAM2, LARS1, COMT, PHC3, ST3GAL2, ZFPM2, PDE3B, PSMD14, PDZD8,
HNRNPA2B1, HIPK2, CHD4, MSN, BLTP3A, PUM3, ZDHHC14, DDX56, NUP214, CDKAL1, HNRNPU, NR6A1, GALNT5, CCT3, FAM171A1, FAM13A, EMP3, CSE1L, RPL6, ANGPT1, SNX9, SLC25A13, NSD1, HBE1, FAF1,
HADHA, PLCL1, SMC1A, EIF3A, KCNH2, GBE1, PPP1R12A, SEC63, PCDH9, CNOT1, NSRP1, ASH2L, TGOLN2, HSP90AB1, KMT2A, PSMD5, CDC45, EIF2B3, YWHAE, KPNA6, THRAP3, SETD2, UBR4, PSMA1, LARS2,
TPST2, CMSS1, NFATC3, ECPAS, PPP4R1, UBXN4, MICU1, BAZ1B, CEP350, DNAJC7, TUBB, GATAD2A, PDSS2, FOXK2, MTOR, LIN9, MPHOSPH9, KLHDC10, LONP1, NOC2L, MLLT10, MAML2, SAFB, MTHFD1L, ARID1B,
SCAF11, PTPRB, MYB, REST, CNOT4, ARHGAP24, MYO3B, LYRM4, PRRC2B, ACACA, AK1, ARID2, TBCK, TALDO1, GOLPH3, TASOR2, LAPTM5, TTC27, ADGRV1, KDM2A, CNST, CSNK2A2, MRPS25, ESRRB, AGPAT5,
SQLE, CDK6, SLC38A1, HNRNPD, ANKRD17, ACTN4, RANBP1, DNAJC11, HSPA5, GCN1, ATXN7L1, CPED1, GDA, ESYT2, DLGAP3, RIPOR3, UBE4B, KNTC1, PRRC2C, MAP4K3, PPP4R3A, ZMYND8, KIF13A, SF3B3, CCDC91,
MUSK, MECP2, ATRX, MTCH2, MAPKAP1, NPLOC4, DBF4, ELOF1, EGLN1, TAC4, NIPSNAP2, MAU2, ZC3H7B, COG4, JMJD1C, POLR1B, PPP1R9B, CDK12, SOS1, MKI67, BRD4, ZNF496, USP34, ITFG1, KCNQ5,
UBE2Z, AP2B1, DNMT1, NUP54, IQCB1, NUP153, SLC1A5, RBL1, NASP, SEC31A, TBL1X, SETX, ZEB2, FAM193A, STEAP1B, DIDO1, RBM6, R3HDM1, SHLD2, NIBAN1, ADGRE5, TPX2, ANAPC16, SUCLG2, F2RL3,
RBM15, GART, EIF4G1, ANK1, SMIM44, HSPA9, FAM120A, SLC25A21, AGO2, ELOVL6, PAN3, NFATC2IP, UBE2K, UBE2L3, CLIC1, TFRC, FDPS, INO80, CCAR1, MTDH, HSP90AA1, ADNP, ARID1A, RREB1, YARS1,
MBOAT7, PEX14, U2SURP, NFIA, DSCAM, NUP210, URB1, ZYG11A, UBAP2L, RAB3GAP1, LMAN1, NUDT3, MED13, STON2, AKAP9, PIK3CB, DNAJC9, STAT5B, QSER1, SUSD1, TET1, NUCKS1, VAPA, RFWD3, NOP58,
USP15, ENO1, CBFA2T3, YME1L1, KPNB1, USP47, GABPB1, PRAME, GTF2I, CUX1, HNRNPUL1, RBMX, TCF12, TPR, CENPF, QKI, MARCHF3, UBA2, VWDE, TNPO2, NBAS, DOCK8, SGMS1, JAK2, ITGA5,
ENOSF1, NR3C1, GNAQ, SATB2, PTPN7, GPBP1L1, PHKB, TYW1, SRP72, SPTLC2, CXXC5, NPEPPS, NMU, LRCH3, ST8SIA6, CDC42SE2, EP300, SCD, MAST2, ZNF207, SRSF4, ARHGAP21, P4HA1, EXOC4, HBG2,
RAB27A, DOCK2, BLVRB, HMBOX1, COX4I1, ILRUN, LARP4, DDX46, CD58, TAF3, MCPH1, ITCH, PRMT7, HEPH, SPPL3, LARP1, CRPPA, ABO, CANX, ARHGAP6, SOX6, PRKCA, NCKAP1, EIF4B, PCM1,
SRRM2, HNRNPA3, AIG1, XRCC2, MAPK6, LBR, LIMS1, RHAG, NACC1, FLNC, RSBN1L, NCOR1, BAZ2B, UBE3C, CR1L, PTPRA, DDX17, ENPP3, PUS7, LRP8, TFPI, CUL4A, HDLBP, AFG2A, VARS1,
BCR, SLC6A6, PPP6R2, HIVEP1, GSE1, FANCA, SLTM, FANCI, NSD2, SCARB1, KIF5B, PPA1, EPS15, TAOK1, GMPS, FGF13, QRICH1, SON, TLE5, TCF3, ANO6, TTC7B, GANAB, BRCA1, DNA2,
IARS1, UBE2E1, DEAF1, BAZ1A, PDIA6, EIF4G2, PTK2, ZNF518A, PRKDC, IGF2BP1, CTBP2, SEMA4B, WDR43, CHD1, TNRC18, MMS22L, TBCA, PIEZO1, CLIP1, PPP2R2A, MED15, RCSD1, SLC25A37, MAP3K5, CNKSR3,
FNBP4, DARS1, MAP4, RSRC1, CAPN2, KIF18B, PTPRC, NCOA2, NKTR, LDLR, RFX7, CARS1, ATXN2, PPIP5K2, LRP12, SCFD2, OPA3, SLC25A33, FASN, TBL1XR1, CHD9, MED13L, DIP2B, STXBP5, SMYD3

Gene set: K562 PANOBINOSTAT 10NM 24H
